SMI-16a
Homo sapiens, Harmonizome dataset DeepCoverMOA Drug Mechanisms of Action

Link: https://pubchem.ncbi.nlm.nih.gov/compound/25102785
Set type: drug perturbation
Association: gene-small molecule associations by differential expression of gene following small molecule perturbation
Measurement: protein expression by mass spectrometry

High expression (99):
SAXO6, MID2, TRIM23, EIF1AY, VAV1, NHP2, RPL26, BTBD8, RPS14, TPM4, C6orf141, ACTBL2, UCK1, NACA, BHMT, FRMPD3, EGR1, PLA2G12A, TEAD3, ATXN7L3B, C12orf60, GRAMD2B, HMGN4, SUB1, MYH13,
HMGB1, SLC27A3, C2orf72, TEX9, BMP8A, LDHB, ANP32B, HOXB7, JPT1, CYB5A, HSPA1A, PHC1, RNF5, CHRAC1, RPL27A, H3C15, TUBB3, MSX1, H2BC20P, H1-3, RHOA, EIF4EBP1, RAN, ZNF485, CCDC150,
COQ9, DENND5A, RPS28, PPIA, HNRNPA1, ENO1, AVEN, NEK4, TOR1AIP2, HNRNPD, DUSP5, XTBD1, ZNF428, LMOD1, CCT2, ZSCAN31, TMSB10, PER2, MYH16, TTC19, ATG12, PCLO, AGPAT2, AADAT, EIF5A,
RPLP2, PPIB, C12orf57, SUMO2, TATDN2, RILPL2, MT2A, ZKSCAN1, GPRC5C, IGFBP3, RPL38, PCBD2, ICAM5, RAD23B, CLTA, S100A14, USPL1, SUGCT, ONECUT2, SNX3, RWDD1, TMEM165, PTPRB, ADI1

Low expression (100):
- HSP90AB3P (heat shock protein 90 alpha family class B member 3, pseudogene)
- VCF1 (VCP nuclear cofactor family member 1)
- GUCD1 (guanylyl cyclase domain containing 1)
- JRKL (JRK like)
- FBXL2 (F-box and leucine rich repeat protein 2)
- TNFRSF12A (TNF receptor superfamily member 12A)
- LRFN1 (leucine rich repeat and fibronectin type III domain containing 1)
- DNAH9 (dynein axonemal heavy chain 9)
- CEP152 (centrosomal protein 152)
- PSEN2 (presenilin 2)
- PRG4 (proteoglycan 4)
- PIP (prolactin induced protein)
- FKBP1A (FKBP prolyl isomerase 1A)
- ZNF552 (zinc finger protein 552)
- HIF1A (hypoxia inducible factor 1 subunit alpha)
- DHRS3 (dehydrogenase/reductase 3)
- ADM (adrenomedullin)
- ZBTB44 (zinc finger and BTB domain containing 44)
- COL7A1 (collagen type VII alpha 1 chain)
- HSPA8 (heat shock protein family A (Hsp70) member 8)
- CCAR2 (cell cycle and apoptosis regulator 2)
- COMMD1 (copper metabolism domain containing 1)
- CYP24A1 (cytochrome P450 family 24 subfamily A member 1)
- SPATA31D1 (SPATA31 subfamily D member 1)
- SFXN5 (sideroflexin 5)
- NAP1L1 (nucleosome assembly protein 1 like 1)
- NMNAT3 (nicotinamide nucleotide adenylyltransferase 3)
- NIPSNAP3A (nipsnap homolog 3A)
- YIPF1 (Yip1 domain family member 1)
- PRDM4 (PR/SET domain 4)
- HSP90AB4P (heat shock protein 90 alpha family class B member 4, pseudogene)
- ALKBH6 (alkB homolog 6, nucleotide demethylase)
- AGTPBP1 (ATP/GTP binding carboxypeptidase 1)
- ZNF142 (zinc finger protein 142)
- FRRS1 (ferric chelate reductase 1)
- MYADM (myeloid associated differentiation marker)
- DAAM1 (dishevelled associated activator of morphogenesis 1)
- LRRFIP1 (LRR binding FLII interacting protein 1)
- P4HA2 (prolyl 4-hydroxylase subunit alpha 2)
- ALPK1 (alpha kinase 1)
- CCSER2 (coiled-coil serine rich protein 2)
- TNFAIP3 (TNF alpha induced protein 3)
- RAD9A (RAD9 checkpoint clamp component A)
- FSTL3 (follistatin like 3)
- SGCB (sarcoglycan beta)
- LYSMD3 (LysM domain containing 3)
- PTPRD (protein tyrosine phosphatase receptor type D)
- KLHL25 (kelch like family member 25)
- SPATA33 (spermatogenesis associated 33)
- LMF1 (lipase maturation factor 1)
- ADCY9 (adenylate cyclase 9)
- SLC45A4 (solute carrier family 45 member 4)
- LAMC2 (laminin subunit gamma 2)
- ALS2CL (ALS2 C-terminal like)
- WDFY2 (WD repeat and FYVE domain containing 2)
- RFXAP (regulatory factor X associated protein)
- ANKRD44 (ankyrin repeat domain 44)
- ACTN3 (actinin alpha 3)
- LRRC28 (leucine rich repeat containing 28)
- MEX3C (mex-3 RNA binding family member C)
- MRPL55 (mitochondrial ribosomal protein L55)
- SSPOP (SCO-spondin, pseudogene)
- LTBP1 (latent transforming growth factor beta binding protein 1)
- TMEM98 (transmembrane protein 98)
- ZNF189 (zinc finger protein 189)
- SMIM12 (small integral membrane protein 12)
- PPP1R3D (protein phosphatase 1 regulatory subunit 3D)
- HSP90AA4P (heat shock protein 90 alpha family class A member 4, pseudogene)
- LTBP3 (latent transforming growth factor beta binding protein 3)
- DCBLD1 (discoidin, CUB and LCCL domain containing 1)
- LYST (lysosomal trafficking regulator)
- SESN1 (sestrin 1)
- TMEM59 (transmembrane protein 59)
- TNFRSF10D (TNF receptor superfamily member 10d)
- GLRX2 (glutaredoxin 2)
- MAP1LC3B2 (microtubule associated protein 1 light chain 3 beta 2)
- PGPEP1 (pyroglutamyl-peptidase I)
- ZNF496 (zinc finger protein 496)
- UBE2F (ubiquitin conjugating enzyme E2 F (putative))
- DAB2 (DAB adaptor protein 2)
- POLH (DNA polymerase eta)
- SMAD3 (SMAD family member 3)
- QTMAN (queuosine-tRNA mannosyltransferase)
- ABCA7 (ATP binding cassette subfamily A member 7)
- SNX18 (sorting nexin 18)
- SPCS1 (signal peptidase complex subunit 1)
- MKNK1 (MAPK interacting serine/threonine kinase 1)
- TINAGL1 (tubulointerstitial nephritis antigen like 1)
- ALDH3B1 (aldehyde dehydrogenase 3 family member B1)
- ITGAM (integrin subunit alpha M)
- SFR1 (SWI5 dependent homologous recombination repair protein 1)
- TM2D3 (TM2 domain containing 3)
- TMEM222 (transmembrane protein 222)
- TFDP2 (transcription factor Dp-2)
- PPP1R2 (protein phosphatase 1 regulatory inhibitor subunit 2)
- CYP2U1 (cytochrome P450 family 2 subfamily U member 1)
- ARSK (arylsulfatase family member K)
- DGKD (diacylglycerol kinase delta)
- MLXIPL (MLX interacting protein like)
- CCN3 (cellular communication network factor 3)
